Perturbed factor: EGR4 (DataSet_01_132)
Species: Homo sapiens
Database: KnockTF
Method: differential expression after knockdown or knockout of a transcription factor or cofactor; direction is not given

Most changed genes, in the source's order (500):
MYRIP, NR3C2, ERICH4, PHF7, HES7, CREB5, ZSCAN4, TRIM43, ANKRD1, ELAPOR1, FGF17, SELL, ELSPBP1, LOC641518, CXCR4, BHLHE23, RAB42, LINC00905, VN1R10P, RRP12, NHS, SLC7A11, ADGRD1, CNN1, GARIN4,
TMEM163, STK31, STARD13, CDS1, EPHB1, SNAPC1, OLAH, TRPM1, NR1H4, PROK2, PABPC3, TRIM55, WDR88, COX6A2, MREG, IL20RB, ARL14, PHOSPHO1, GPR161, EGR4, ZFP91, LY96, TSPOAP1, IL6R, OR10C1,
PDIA3, SORD, SAMD5, PPARA, NCF4, CST7, AHSP, PPM1H, PTPN23, LRRIQ1, TMEM178A, AIF1L, GIMAP2, CLDND1, PHF12, RET, RAB15, STMN2, CD109, CFAP144, OBP2A, F11, POLR1F, RNF182, ASAP2,
NDUFAF6, LGALS7, PRR15, CCR4, ANGPTL4, CACNG1, LIMK1, CLDN6, PODXL, IRAG1, TLR3, NOSTRIN, MED18, FRMD3, HACE1, SHROOM4, MGC12916, CPM, SLC22A8, ASAP3, VGLL4, TRIM64, SOWAHC, CALHM4, LRP2,
SLC6A7, MYF5, BNIPL, H3C1, PGM2L1, PRODH, NDUFAB1, P2RX6, MYL1, IL1RAPL1, S100A8, ORMDL2, PCDHA11, LOC541473, CDKN1A, RHOB, HCG4, HYAL4, MED22, C10orf53, SLC44A3, MYL6B, GDF15, NPY, IKBKE,
AMBP, RHOT1, RIPK3, CD37, EFHC2, MSH2, GKN2, SERINC5, NLRP7, VRTN, BRINP3, PABPC4L, TMCC1, ATP8A2, POU2F3, LOC732275, P2RY10, TMEM31, PLCG1, PHF13, COPRS, C12orf56, EPPIN, POMK, CALR3,
INHBE, MEPE, LINC02901, AAGAB, FAM169BP, OR51B5, WDR83, SCN4B, ARID3A, PPP2R5B, MYB, BIK, SLED1, TSPYL6, WNT5B, C8orf48, CAGE1, PPP1R14C, TNFAIP8, DHRS9, BASP1-AS1, CELA3B, DLX5, NINJ2, LMO3,
TRABD2A, IZUMO2, TCL1B, SPOCK1, CLIP4, SPATA31H1, SYT8, PLEKHH1, SRD5A2, GATA1, HTR3C, CD207, KCNJ9, ANKRD30BL, PROK1, P4HA3, SLC17A3, MS4A6E, HOXA1, SOX9, JAM2, LOC284648, IL17C, C1orf87, SLC25A15,
C11orf65, LPAR6, RBFA, CPZ, TXNL4A, DCD, PRDX4, FBXL2, LTK, IL2RG, SST, FILIP1L, SLC5A10, FAM174B, CLDN23, OR6N1, PRM2, CCDC73, PCTP, GINS1, SLC12A6, MBOAT1, ACTR10, TM4SF1, PALM3,
C1orf105, NCKAP1L, SLC39A4, TMEM230, GATM, CD300E, CADPS2, TCP10L2, RAP2A, CPED1, WNT9A, SCUBE3, GZMK, CST6, TSC22D3, STMN4, AGR3, FBP2, IFT122, RND1, CD226, PXDNL, ARIH2, CFHR2, CACNA2D3,
RASGEF1B, KNCN, BBOX1, AHNAK, RTP5, GLI3, LRRC43, KRT77, HNRNPA1, ZNRF3, RAB25, THOC3, LGALS14, NEU2, PRSS35, CCKAR, HKDC1, IFFO2, MAT1A, NCOR2, ARHGAP21, GBA2, PKD1L1-AS1, PCBP3, REPS2,
TGFBR3, KLHL10, KCTD16, GARIN6, SCCPDH, SIGLEC1, FXN, PRDM13, TRIM72, SPINK13, CLTRN, RAB4B, KCNS3, CDCA7L, PROX2, DUSP16, PSKH2, MFAP4, CLIP1, BEAN1, CSF1R, SHISA6, PTAR1, SUGT1P3, CD300LD-AS1,
HAVCR1, TDRG1, TIMP3, FNBP1L, SCG5, PLPPR4, SLC35F6, ITGA5, WIPI2, SHISA3, MBIP, FAS, ELANE, MRAP2, GAS1, GTSF1L, GPR3, HNRNPA1L2, CD276, WFDC6, NSA2, HPSE2, OSGIN1, TSPAN12, C1orf115,
ENTREP1, JUN, RETREG1, SYCP3, REXO1L1P, IQCF3, EPHX2, C4BPB, ZC3HC1, CDH16, S1PR1, GAD1, PNPLA1, PIM1, DUOX1, PLA2G7, SH2D3C, RPL13AP17, GMPS, HABP2, GNS, CCDC85A, INSM2, STAP2, TUBD1,
ALKAL2, ACOT12, CAPZA3, CYP26A1, TIFA, EPCAM, CMTM6, IL21R, POC1B, TP53I3, TM4SF5, POM121L10P, CAST, C11orf24, ASF1B, ATP8B5P, WDR64, AOAH, HTRA4, CXCL9, ADGRE3, B3GALT5, GPX3, FZD10, PTN,
CXXC4, NSG1, NKD1, NCEH1, ADRA2A, POLR1B, AGR2, IFIT3, RNF39, TPPP2, TENM4, ISX, C6orf62, NPHP4, MS4A3, PPY2P, LANCL3, SH3PXD2A, UNC13A, SLC7A2, SIGLEC17P, MAFF, F2RL1, LGALS2, CD8A,
DIO1, ZAP70, TLCD4, PTPRN, INKA1, SLC7A5, MSR1, INSL5, SLC25A48, SLC30A5, KRT38, SPZ1, FKBP1A, EIF2AK4, TFDP3, FRRS1L, CALR, JAKMIP1, BMF, IL23A, TCF7L1, STX3, NPTX1, MTTP, ETV3L,
TM4SF20, TPK1, LIN28B, FABP4, CASP8, ATP5PD, SLC17A4, CRABP1, ANKRD13C-DT, FER1L5, KIAA1549L, LINC01587, DPF3, KRT6B, TAS2R38, RPRML, PAPSS2, SFTA1P, CNGA4, C22orf31, FBXO10, C11orf48, FAM187B, P2RY1, MANEAL,
HMGA2, TTLL2, EQTN, DISP3, LMCD1, MMP28, NMU, RABL2A, SURF1, FHOD3, MND1, LOC255411, ANKRD35, BEND3, LOC284837, FCER2, SCEL, MYT1L, NDUFA13, CRKL, PSMA8, AMDHD1, SLC34A2, DDC, TBC1D2B,
PARP3, LYPD6, MCRIP1, CDKN3, RYR3, PTPDC1, OAS3, FXYD6, HSPB2, CCDC28B, GABRR2, SCHIP1, TPSAB1, OR7A10, GCA, HCN2, ATF3, C19orf38, GDPD4, INMT, L1TD1, MAP3K4, ADH1A, GFI1, PANK1
